Gene set: MGS825 Murine age20wk skel muscle high fat diet v WT E-BAIR-11
Species: Mus musculus
Database: Enrichr library SysMyo Muscle Gene Sets
Study: E-BAIR-11
Set type: genes differentially expressed in disease samples or models against controls
Resource: http://sys-myo.rhcloud.com/

Up-regulated or higher (177):
1110002E22Rik, Abcc9, Abhd16a, Acta2, Acvr2a, Add3, AI314180, Ampd1, Ank, Anxa5, App, Arhgap20, Arhgap35, Arih1, Arl5a, Auts2, Azin1, Bace1, Bhlhe40, Bmpr1a, Bsg, C1galt1, Cab39l, Cadm1, Cap2,
Ccdc117, Ccdc50, Ccdc69, Ccnyl1, Cdc27, Cdip1, Ciart, Cipc, Clec11a, Coq10b, Coxfa4l2, Cpeb1, Cpeb4, Cxcl12, Cxxc5, Cyb5b, Dbp, Dhx32, Dicer1, Dnajb5, Dpp8, Dusp10, Dusp28, Dync1li1, Ecrg4,
Eda2r, Eif4b, Eloa, Enpep, Fbn1, Fhod3, Fzd7, Get3, Ghr, Gm26532, Gpam, Gpbp1, Gpcpd1, Gpi1, Gskip, Hmg20a, Hopx, Id4, Itga6, Itgb1, Jam2, Kpna1, Kpna3, Ky, Lims1,
Mapk9, Mdm2, Mif4gd, Mlf2, Mmd, Mr1, Msrb3, Mss51, Nab2, Nedd4, Nfatc3, Nos1, Nr1d1, Nr1d2, Nr4a1, Oaf, Ogt, Pafah1b1, Panx1, Pcmtd1, Pdgfb, Pdzd8, Pea15a, Pecam1, Pias2,
Pik3r3, Pknox1, Plaat1, Ppp2cb, Prap1, Prrx1, Psme4, Pygm, Rab11fip3, Rab18, Rabgef1, Rarb, Reep1, Rgs5, Rmnd5a, Sack1d, Sec61a2, Sema3c, Serpinf1, Sertad1, Shisa2, Shoc2, Siah2, Six4, Slain2,
Slc16a10, Slc35g1, Slc44a2, Slc9a6, Slfn5, Smad6, Smurf2, Stab2, Stat5b, Steap4, Styxl2, Tbc1d19, Tbpl1, Tfrc, Tgfb2, Tgfbr1, Thbs4, Timp2, Tm9sf2, Tm9sf3, Tmbim4, Tmem100, Tmod4, Tnmd, Tnpo2,
Tpx2, Trib2, Triobp, Tspan2, Twsg1, Txlnb, Ube2d1, Ubl3, Ubl7, Ubr3, Ufl1, Usp15, Usp38, Vasp, Vtn, Vwa1, Wwp1, Wwtr1, Xpr1, Xtbd1, Zeb1, Zfc3h1, Zfp106, Zfp146, Zfp9,
Zhx2, Zmym2
